Organism: Homo sapiens
Source: Harmonizome dataset LINCS L1000 CMAP Signatures of Differentially Expressed Genes for Small Molecules
Set type: small molecule perturbation
Association: gene-small molecule associations by differential expression of gene following small molecule perturbation
Measurement: gene expression by L1000 assay

Increased expression (28):
TPP1, MME, AGR2, GARRE1, CD79A, LGALS8, KRT19, ATP9A, SELENBP1, TNFRSF21, POU2AF1, 1060P11.3, CHRDL1, PIK3C2B, FEZ2, EIF2S3, F2RL1, MMP11, COQ8A, GSDME, RFTN1, MAGED1, CD99, ASS1, GABRP,
DSP, ALDH5A1, E2F2

Decreased expression (54):
ADI1 ANXA3 ARG1 ASCL1 BASP1 BBOX1 BCAT1 CA2 CD24 CSTA CYB5A CYBB DDIT4 DEFB1 EAPP EFNB2 EGLN3 FGL2 FLRT3 FXYD6 G0S2 GLIPR1 GOLT1B GSTP1 HSPA1A
IFRD1 IGFBP5 KCTD12 LST1 LYZ MAFB MMP12 MNDA NEFH NEFL NPTX2 P4HA1 PELI1 PID1 PLBD1 PPP1R3C PROM1 PTPRD PTPRN2 RNASE6 S100A9 SC5D SLC38A1 TGFBI TMEM100
TMEM45A TUBB2A TYROBP VCAN

Gene set: BRD-K68065987_MK-2206_PC3_24_h_1.11_um
